Organism: Homo sapiens
Source: Enrichr library RNAseq Automatic GEO Signatures Human
Set type: genes differentially expressed between conditions of a GEO RNA-seq study

Up-regulated or higher (250):
PRAMEF2, CPEB4, TRIM49D1, TRIM51HP, RYBP, BRD2, LRIG1, JUP, RP1-131F15.2, USPL1, BAIAP2, OLA1P3, RSRC2, TRIM43B, RCC2, HSPA7, SLU7, DNAJB1, TRIM49C, TRIM51CP, DIS3, METTL21A, SIPA1L2, ELF1, TRIM43,
FAM90A17, SNX4, IRS2, RP11-88I21.1, PRAMEF28P, HSPH1, PRAMEF11, NT5C1B, ANKRD13C, NLRP4, PNP, EDRF1, RP11-432M8.16, ATP8A1, CTC-360J11.6, AKAP17A, PRR4, PRAMEF4, PPP1R15A, UBTFL7, RP11-432M8.11, TRIM51EP, GRAMD1C, TMEM185A, RP11-351I21.7,
RFPL2, PPP1R14C, LEUTX, CTB-25J19.1, RP11-313I2.7, ZNF679, CTC1, NXF1, HSPA1A, MBD3L3, LTA, RFPL4B, BHLHE22, PRAMEF17, CRHBP, HSPA6, RP5-1106E3.1, PRAMEF15, MTMR14, LGMN, SEC61A2, TRIM48, RP11-554D14.4, DYNLL2, SMOX,
HNRNPCL3, PRAMEF9, PRAMEF26, PRAMEF6, PRELID3BP4, TRIM51G, TSC1, DEFB103B, PRAMEF32P, TENT5B, ZNF705A, TRIM51FP, HNRNPCL1, RAB11FIP1, RHOBTB1, SNAI1, ZNF622, TFRC, TES, IFRD1, TRIM49B, PRELID3BP6, KHDC1L, HMGA2, ZSCAN5C,
FASTKD5, PEG10, RP11-735A19.2, TNRC6A, FAM13A, RP11-432M8.13, RFPL4A, MBD3L2, PRAMEF12, KLHDC3, DNTT, TRIM53BP, ATF3, FNBP4, MED10, MIDN, TRIM49, ZNF280A, TRA2B, GTF2F1, PNRC1, ZIM3, PRAMEF14, DPPA3, PRR23D2,
SGK1, MFSD11, CCNA1, FOS, SLC7A11, MISP, CTR9, TRIM51BP, RP11-1236K1.8, ARC, CENATAC, RFPL4AL1, HBP1, AC004870.5, B3GALNT2P1, TSC22D3, CYP2C18, KLHL21, DEFB103A, PRAMEF13, HNRNPCL2, RP11-366M4.8, TP53BP2, PRAMEF36P, ACOT11,
MYLIP, ARL4C, PRAMEF8, ZNF551, GPATCH3, PRAMEF20, HSPA1B, LSG1, ATG13, ZNF468, HBA1, RP11-432M8.9, RP11-432M8.8, RP11-257K9.8, UNC80, RRAD, ZMYM2, MED26, PSPN, SAP18, MTF1, GPNMB, USP17L2, KRT6A, YRDC,
ZNF578, PRR23D1, SPP1, RP11-432M8.17, SRRT, MKNK2, ENAM, SRSF8, HBEGF, CD9, NPPC, AC073135.3, TNFRSF10D, RBBP6, MAFA, ODC1, RP11-321E2.2, HEXIM1, RSRP1, CWC15, IER2, TRIM53CP, ALYREF, RP11-358N4.6, DUXB,
TXLNG, KDM3A, TRIM53AP, ELOA, PABPN1, RP11-366M4.19, CDKN1C, PAIP2, FAM90A1, RASD1, SLC30A1, UTP6, DUXA, SOCS3, PTGER3, SQSTM1, ZNF608, SLC38A1, TXNRD1, OGA, PGM2L1, ZNF267, FGFR3, ATOSA, HSPA2,
RP11-56P9.11, FRG2C, ZNF408, ARHGAP26, KIAA0040, GABARAPL1, ZNF721, PSME4, PRAMEF1, RP11-432M8.2, RBM4, ULBP1, SLC34A2, PRAMEF33, ATG14, CTC-360J11.5, KLF4, TFIP11, IRF7, TC2N, GABRA5, RBM25, NEFM, ATXN1L, RMND5A

Down-regulated or lower (250):
AAGAB, ABI3BP, ACADM, ACTA2, ACTB, ADSL, AKR7A2, ALCAM, ALDH1A1, ALDH3B1, ANLN, AP2B1, APLN, APOBEC3B, ARHGAP11A, ARHGAP18, ARL6IP1, ARLN, ARMCX3, ARNT2, ARPC5, ARSJ, ASH2L, ATG5, ATRNL1,
ATXN10, AURKB, B3GALT2, B4GALT1, BACE2, BCL2L13, BIRC2, BIRC3, BUB1, CARNMT1, CAV1, CAVIN2, CCBE1, CCNB2, CD59, CD99L2, CDC20, CDCA3, CDCA5, CDCA8, CDK2, CENPF, CENPH, CENPN, CEP55,
CIAO2B, CIRBP, CIT, CKS1B, CLIC1, CLTB, CMTR1, COL6A2, COMMD2, COPS6, CORO1C, CPZ, CRAT, CSK, CUEDC2, CXCL8, CYB5B, DCHS1, DDAH1, DGUOK, DIAPH3, DLG1, DPY19L1, DRAP1, ECE1,
ECT2, EFEMP2, EIF4H, EMD, ENG, ENO1, ERLIN1, ERLIN2, EXTL3, FADS2, FBXW2, FDFT1, FDXR, FGF5, FMNL1, G6PC3, GABARAP, GET1, GINS1, GNAI2, GNG10, GPRC5B, GSPT1, GSTCD, GYS1,
H2AZ2, H3-3B, HIBADH, HJURP, HK1, HMGB1, HMGN2, HMMR, HP1BP3, HPS3, IDS, IFITM2, IL32, INTS2, IQGAP3, IRX3, KAZN, KIAA1755, KIF2C, KIRREL3, LAMTOR1, LARP1, LASP1, LDLR, LGALS1,
LIF, LMNB2, LRP3, LSS, LYRM1, MAD2L1, MAP1B, MAPK14, MARCHF4, MARCKSL1, MBNL1, MEGF8, METTL2B, MMAB, MOK, MPP7, MT1G, MYBL1, MZT1, NACAD, NAP1L4, NAT14, NCAPG2, NCEH1, NELFE,
NEURL1B, NFE2L3, NFKB2, NHLRC3, NLN, NR2F2, NRM, OAZ1, ODF2, ORAI3, OXTR, PAK1, PALM2AKAP2, PARP3, PCNP, PEA15, PGAP3, PLAT, PLAU, POLR2D, PPP2R5B, PRC1, PRDM8, PREP, PRKAG2,
PRUNE2, PSRC1, PTPRF, PTTG1IP, PTX3, PXN, RAB1B, RABGEF1, RALB, RASSF1, RFLNA, RFTN1, RHOA, RPL15, RRM1, RTCA, RUVBL2, S100A10, SCAF1, SCD, SDC1, SELENON, SELENOT, SETD3, SETD7,
SLC16A3, SLC25A1, SLC35E1, SNRPD2, SRGN, SRM, SRPRA, STARD4, STC1, STMN1, TBC1D13, TBC1D4, TCAIM, TCEAL3, TCEANC2, TERT, TGOLN2, TMBIM1, TMEM150A, TMEM41B, TMX1, TNPO1, TOP2A, TPX2, TRAK2,
TRAM2, TSLIG3B, TUBA1A, TUBA1C, TUBB, TUBB6, TUBG1, TWSG1, TXNDC17, UBE2C, UBE2V1, UEVLD, USP5, VASP, VCAN, VCF1, VCL, VEZT, WIF1, WSB2, YIPF5, YWHAG, YWHAH, ZBTB20, ZFP36L2

Gene set: Dux4-Induced H3 Mark Dux4 GSE119402 2
Study: GSE119402
